Gene set: Belzutifan_NCI-H460
Species: Homo sapiens
Database: Harmonizome dataset Tahoe Therapeutics Tahoe 100M Perturbation Atlas
Description: Belzutifan perturbation in NCI-H460 cell line (Tahoe Therapeutics)
Set type: drug perturbation
Association: gene-drug perturbation associations by differential expression of gene following drug perturbation
Measurement: gene expression by RNA-seq

Increased expression (100):
- HSP90AA1 (heat shock protein 90 alpha family class A member 1)
- KYNU (kynureninase)
- HSP90AB1 (heat shock protein 90 alpha family class B member 1)
- HSPD1 (heat shock protein family D (Hsp60) member 1)
- ATP2B1 (ATPase plasma membrane Ca2+ transporting 1)
- RPS2 (ribosomal protein S2)
- COL8A1 (collagen type VIII alpha 1 chain)
- NPM1 (nucleophosmin 1)
- PDLIM5 (PDZ and LIM domain 5)
- GRAMD1B (GRAM domain containing 1B)
- GAPDH (glyceraldehyde-3-phosphate dehydrogenase)
- MYOF (myoferlin)
- RPS12 (ribosomal protein S12)
- PM20D1 (peptidase M20 domain containing 1)
- PCBP2 (poly(rC) binding protein 2)
- RPL3 (ribosomal protein L3)
- RACK1 (receptor for activated C kinase 1)
- FTL (ferritin light chain)
- RPL4 (ribosomal protein L4)
- GBE1 (1,4-alpha-glucan branching enzyme 1)
- TPM3 (tropomyosin 3)
- EEF2 (eukaryotic translation elongation factor 2)
- FTH1 (ferritin heavy chain 1)
- SH3KBP1 (SH3 domain containing kinase binding protein 1)
- ABL2 (ABL proto-oncogene 2, non-receptor tyrosine kinase)
- FMNL2 (formin like 2)
- ESYT2 (extended synaptotagmin 2)
- RPS3 (ribosomal protein S3)
- NAMPT (nicotinamide phosphoribosyltransferase)
- HSPA8 (heat shock protein family A (Hsp70) member 8)
- ANXA2 (annexin A2)
- TXNRD1 (thioredoxin reductase 1)
- CXCL8 (C-X-C motif chemokine ligand 8)
- ENO1 (enolase 1)
- FLNB (filamin B)
- DNAJC5 (DnaJ heat shock protein family (Hsp40) member C5)
- TRIO (trio Rho guanine nucleotide exchange factor)
- SET (SET nuclear proto-oncogene)
- SLC2A3 (solute carrier family 2 member 3)
- RPL12 (ribosomal protein L12)
- MT2A (metallothionein 2A)
- NEK7 (NIMA related kinase 7)
- RGS2 (regulator of G protein signaling 2)
- RPS4X (ribosomal protein S4 X-linked)
- KTN1 (kinectin 1)
- EIF3A (eukaryotic translation initiation factor 3 subunit A)
- MSN (moesin)
- ANXA1 (annexin A1)
- LDHA (lactate dehydrogenase A)
- TGFBR1 (transforming growth factor beta receptor 1)
- CCT3 (chaperonin containing TCP1 subunit 3)
- CLTC (clathrin heavy chain)
- CRIM1 (cysteine rich transmembrane BMP regulator 1)
- PABPC1 (poly(A) binding protein cytoplasmic 1)
- RAB3B (RAB3B, member RAS oncogene family)
- ZMIZ1 (zinc finger MIZ-type containing 1)
- MGST1 (microsomal glutathione S-transferase 1)
- BDNF (brain derived neurotrophic factor)
- CTIF (cap binding complex dependent translation initiation factor)
- ENAH (ENAH actin regulator)
- EIF4A1 (eukaryotic translation initiation factor 4A1)
- NCKAP1 (NCK associated protein 1)
- LRPPRC (leucine rich pentatricopeptide repeat containing)
- SRGAP1 (SLIT-ROBO Rho GTPase activating protein 1)
- NAP1L1 (nucleosome assembly protein 1 like 1)
- MCTP1 (multiple C2 and transmembrane domain containing 1)
- CLU (clusterin)
- GPAT3 (glycerol-3-phosphate acyltransferase 3)
- APLP2 (amyloid beta precursor like protein 2)
- CD109 (CD109 molecule)
- NR3C1 (nuclear receptor subfamily 3 group C member 1)
- PRRC2C (proline rich coiled-coil 2C)
- LAMC1 (laminin subunit gamma 1)
- ATP5F1B (ATP synthase F1 subunit beta)
- ZEB2 (zinc finger E-box binding homeobox 2)
- DYNC1H1 (dynein cytoplasmic 1 heavy chain 1)
- CTSC (cathepsin C)
- ARHGAP29 (Rho GTPase activating protein 29)
- EEF1A1 (eukaryotic translation elongation factor 1 alpha 1)
- CHD1 (chromodomain helicase DNA binding protein 1)
- ERRFI1 (ERBB receptor feedback inhibitor 1)
- COL4A5 (collagen type IV alpha 5 chain)
- TNIP1 (TNFAIP3 interacting protein 1)
- PSME4 (proteasome activator subunit 4)
- EZR (ezrin)
- CREB3L2 (cAMP responsive element binding protein 3 like 2)
- POTEF (POTE ankyrin domain family member F)
- UCHL1 (ubiquitin C-terminal hydrolase L1)
- SOX9 (SRY-box transcription factor 9)
- BNIP3 (BCL2 interacting protein 3)
- DCBLD2 (discoidin, CUB and LCCL domain containing 2)
- MAN2A1 (mannosidase alpha class 2A member 1)
- FNIP1 (folliculin interacting protein 1)
- IPO7 (importin 7)
- NRIP1 (nuclear receptor interacting protein 1)
- CD44 (CD44 molecule (IN blood group))
- SPTBN1 (spectrin beta, non-erythrocytic 1)
- RPL18 (ribosomal protein L18)
- HUWE1 (HECT, UBA and WWE domain containing E3 ubiquitin protein ligase 1)
- TGFBI (transforming growth factor beta induced)

Decreased expression (100):
- PDE4D (phosphodiesterase 4D)
- FN1 (fibronectin 1)
- CD55 (CD55 molecule (Cromer blood group))
- HSP90B1 (heat shock protein 90 beta family member 1)
- HSPA5 (heat shock protein family A (Hsp70) member 5)
- PDE3A (phosphodiesterase 3A)
- TMSB10 (thymosin beta 10)
- NALF1 (NALCN channel auxiliary factor 1)
- PTMA (prothymosin alpha)
- TPT1 (tumor protein, translationally-controlled 1)
- SMYD3 (SET and MYND domain containing 3)
- CDH13 (cadherin 13)
- ADAMTS6 (ADAM metallopeptidase with thrombospondin type 1 motif 6)
- ZC3HAV1 (zinc finger CCCH-type containing, antiviral 1)
- EFNA5 (ephrin A5)
- RPL35A (ribosomal protein L35a)
- HLA-B (major histocompatibility complex, class I, B)
- PLCB1 (phospholipase C beta 1)
- MAML3 (mastermind like transcriptional coactivator 3)
- VIM (vimentin)
- MDM2 (MDM2 proto-oncogene)
- AGAP1 (ArfGAP with GTPase domain, ankyrin repeat and PH domain 1)
- PCBP3 (poly(rC) binding protein 3)
- RPS24 (ribosomal protein S24)
- SPOCK1 (SPARC (osteonectin), cwcv and kazal like domains proteoglycan 1)
- RBMS3 (RNA binding motif single stranded interacting protein 3)
- GDA (guanine deaminase)
- SEMA3A (semaphorin 3A)
- PDE10A (phosphodiesterase 10A)
- PITPNC1 (phosphatidylinositol transfer protein cytoplasmic 1)
- CTNND2 (catenin delta 2)
- ADGRD1 (adhesion G protein-coupled receptor D1)
- PSD3 (pleckstrin and Sec7 domain containing 3)
- DPP10 (dipeptidyl peptidase like 10)
- WARS1 (tryptophanyl-tRNA synthetase 1)
- IGF1R (insulin like growth factor 1 receptor)
- WSB1 (WD repeat and SOCS box containing 1)
- CANX (calnexin)
- SERPINE2 (serpin family E member 2)
- VCL (vinculin)
- NCKAP5 (NCK associated protein 5)
- RPL38 (ribosomal protein L38)
- RPLP1 (ribosomal protein lateral stalk subunit P1)
- BCAS3 (BCAS3 microtubule associated cell migration factor)
- CSGALNACT1 (chondroitin sulfate N-acetylgalactosaminyltransferase 1)
- DDX60 (DExD/H-box helicase 60)
- PLEKHA5 (pleckstrin homology domain containing A5)
- PBX1 (PBX homeobox 1)
- RPH3AL (rabphilin 3A like (without C2 domains))
- DHRSX (dehydrogenase/reductase X-linked)
- RPL34 (ribosomal protein L34)
- CALR (calreticulin)
- SCN3A (sodium voltage-gated channel alpha subunit 3)
- RIGI (RNA sensor RIG-I)
- GNAS (GNAS complex locus)
- NRCAM (neuronal cell adhesion molecule)
- ASH1L (ASH1 like histone lysine methyltransferase)
- ZMYND8 (zinc finger MYND-type containing 8)
- CUX1 (cut like homeobox 1)
- S100A6 (S100 calcium binding protein A6)
- RTN1 (reticulon 1)
- RAB31 (RAB31, member RAS oncogene family)
- FNDC3B (fibronectin type III domain containing 3B)
- SHANK2 (SH3 and multiple ankyrin repeat domains 2)
- SLC7A11 (solute carrier family 7 member 11)
- IGFBP3 (insulin like growth factor binding protein 3)
- IFIH1 (interferon induced with helicase C domain 1)
- SOX6 (SRY-box transcription factor 6)
- KIAA0825 (KIAA0825)
- NCOA7 (nuclear receptor coactivator 7)
- SLC39A8 (solute carrier family 39 member 8)
- MCL1 (MCL1 apoptosis regulator, BCL2 family member)
- OASL (2'-5'-oligoadenylate synthetase like)
- PTGR1 (prostaglandin reductase 1)
- STEAP1B (STEAP family member 1B)
- SCD (stearoyl-CoA desaturase)
- ZBTB20 (zinc finger and BTB domain containing 20)
- CTSL (cathepsin L)
- CYP1B1 (cytochrome P450 family 1 subfamily B member 1)
- MAML2 (mastermind like transcriptional coactivator 2)
- THSD4 (thrombospondin type 1 domain containing 4)
- MAP4K4 (mitogen-activated protein kinase kinase kinase kinase 4)
- RPS13 (ribosomal protein S13)
- NPAS2 (neuronal PAS domain protein 2)
- TPM4 (tropomyosin 4)
- SEMA3D (semaphorin 3D)
- DLGAP1 (DLG associated protein 1)
- SOD2 (superoxide dismutase 2)
- PDE1C (phosphodiesterase 1C)
- PTPN12 (protein tyrosine phosphatase non-receptor type 12)
- RPS21 (ribosomal protein S21)
- RPL36A (ribosomal protein L36a)
- PRKN (parkin RBR E3 ubiquitin protein ligase)
- ADGRB3 (adhesion G protein-coupled receptor B3)
- BMERB1 (bMERB domain containing 1)
- DST (dystonin)
- ESM1 (endothelial cell specific molecule 1)
- PRG2 (proteoglycan 2, pro eosinophil major basic protein)
- TENM3 (teneurin transmembrane protein 3)
- SRPK2 (SRSF protein kinase 2)
